AC-41-MB45_0.01uM
Homo sapiens, Harmonizome dataset NIBR DRUG-seq U2OS MoA Box Gene Expression Profiles

Dose=0.01uM (Novartis)

Set type: drug perturbation
Association: gene-drug perturbation associations by differential expression of gene following drug perturbation
Measurement: gene expression by RNA-seq

Increased expression (2):
TIMP1, RPL31

Decreased expression (4):
PRKCSH, MISP, PPP1R35, COX20
